LJP005 MDAMB231 3H-GDC-0980-0.12
Homo sapiens, Enrichr library LINCS L1000 Chem Pert

Set type: genes differentially expressed after treatment with a drug or compound
Resource: https://clue.io/

Up-regulated or higher (38):
COQ8A, HNMT, P2RY14, DEFB1, CP, GSN, ACTA1, FHL1, APOD, TFPI, OAT, TCF4, EIF1AY, DNAJC12, UGP2, EFEMP1, TMEM100, ADH1B, CLDN10, MT1G, BCL6, THAP11, KDM5D, PLA2G2A, DDX3Y,
RARRES1, IL1R1, MAF, ENO3, TMT1A, OBSL1, DEPTOR, TXNIP, FABP4, FGFR2, SLC26A2, LSM5, MT1F

Down-regulated or lower (29):
PLBD1 AKAP12 NPM1 BHLHE41 PLEKHM1 GATA3 MAP7 HBEGF MATN2 CD24 CFLAR KRT7 IL13RA2 SCG2 IGFBP2 ITGBL1 SLC16A1 S100A12 ICAM2 PCDH9 COL11A1 SULF1 ANXA3 NEBL CDC25A
TPM4 FOLR1 DDX10 MLLT11
